Organism: Homo sapiens
Source: Enrichr library LINCS L1000 Chem Pert
Set type: genes differentially expressed after treatment with a drug or compound
Resource: https://clue.io/

Up-regulated or higher (110):
ABCF2, ACAA2, AFM, AIMP2, AK2, AKAP13, AMPH, AP1M2, ASAP3, ASXL2, B3GALT2, B4GALT7, BAZ2A, BBS4, BCL2L10, BCR, BFSP2, BMP7, C6orf62, CARS2, CASP1, CCHCR1, CCL18, CCNH, CD36,
CEP192, CHCHD7, CIZ1, COPZ1, CPNE3, CRLF1, CUEDC1, CUL9, DCAF7, DICER1, DLEC1, DLGAP4, DNASE1L1, EBAG9, ECHDC1, EDEM1, EPHB2, EPHX2, EXTL2, FAT1, FKBP1A, GAL, GMFB, GNAI3, GP2,
GPR65, GUCY1A1, GULP1, HEBP1, HLF, HLTF, HOXA10, HTR5A, IDE, IFNGR1, IKBKE, IL21R, INPP4A, KIF1C, KNL1, LAMB4, LAX1, LDB3, LDLR, LINC00574, LST1, MAP2K3, MAPKAPK5, MLLT11, NHLRC2,
NPC1, NQO2, NTRK2, OPRM1, OR7C1, P4HA2, PCMT1, PIGB, PLEKHH3, PLEKHM1, PLGRKT, PLXND1, PPARG, PPP1R12B, PSG6, RIGI, RPN1, RREB1, SCP2, SH3BP5, SLC26A1, SPDL1, TMT1A, UGDH, UMPS,
VIPAS39, ZNF287, ZNF93, ZNHIT1, ZPBP, ZRSR2, ZSCAN12, ZSCAN16, ZYX, ZZEF1

Down-regulated or lower (144):
- ALDH1A3 (aldehyde dehydrogenase 1 family member A3)
- CD40 (CD40 molecule)
- KPNA3 (karyopherin subunit alpha 3)
- SESN1 (sestrin 1)
- HSP90AB1 (heat shock protein 90 alpha family class B member 1)
- CASKIN2 (CASK interacting protein 2)
- ARL6IP1 (ARL6 interacting reticulophagy regulator 1)
- CES3 (carboxylesterase 3)
- ATP5ME (ATP synthase membrane subunit e)
- LOC100170939
- DHX9 (DExH-box helicase 9)
- BAIAP2 (BAR/IMD domain containing adaptor protein 2)
- CSGALNACT2 (chondroitin sulfate N-acetylgalactosaminyltransferase 2)
- CHN1 (chimerin 1)
- ATP2A2 (ATPase sarcoplasmic/endoplasmic reticulum Ca2+ transporting 2)
- CASP6 (caspase 6)
- SHTN1 (shootin 1)
- ACTB (actin beta)
- CTRL (chymotrypsin like)
- EPS15 (epidermal growth factor receptor pathway substrate 15)
- FMO2 (flavin containing dimethylaniline monoxygenase 2)
- AKT1 (AKT serine/threonine kinase 1)
- GRM4 (glutamate metabotropic receptor 4)
- TMEM258 (transmembrane protein 258)
- KCNH4 (potassium voltage-gated channel subfamily H member 4)
- FKBP14 (FKBP prolyl isomerase 14)
- PRR5 (proline rich 5)
- ALDH6A1 (aldehyde dehydrogenase 6 family member A1)
- HHLA1 (HHLA1 neighbor of OC90)
- CLN3 (CLN3 lysosomal/endosomal transmembrane protein, battenin)
- GJD2 (gap junction protein delta 2)
- PLS1 (plastin 1)
- AKTIP (AKT interacting protein)
- USP14 (ubiquitin specific peptidase 14)
- LRRC8B (leucine rich repeat containing 8 VRAC subunit B)
- CLOCK (clock circadian regulator)
- CCDC144A (coiled-coil domain containing 144A)
- ANKRD12 (ankyrin repeat domain 12)
- APOE (apolipoprotein E)
- BMAL1 (basic helix-loop-helix ARNT like 1)
- ADAMTS7 (ADAM metallopeptidase with thrombospondin type 1 motif 7)
- ASCL1 (achaete-scute family bHLH transcription factor 1)
- FMR1 (fragile X messenger ribonucleoprotein 1)
- KIR3DX1 (killer cell immunoglobulin like receptor, three Ig domains X1 (pseudogene))
- FGA (fibrinogen alpha chain)
- DNAJB5 (DnaJ heat shock protein family (Hsp40) member B5)
- METTL4 (methyltransferase 4, N6-adenosine)
- CHKB (choline kinase beta)
- RASA1 (RAS p21 protein activator 1)
- ACOX1 (acyl-CoA oxidase 1)
- BCAT2 (branched chain amino acid transaminase 2)
- B3GNT3 (UDP-GlcNAc:betaGal beta-1,3-N-acetylglucosaminyltransferase 3)
- CALU (calumenin)
- GNG5 (G protein subunit gamma 5)
- ZXDB (zinc finger X-linked duplicated B)
- KIAA0485
- COPS8 (COP9 signalosome subunit 8)
- ABCG1 (ATP binding cassette subfamily G member 1)
- ACTL7A (actin like 7A)
- KCNS3 (potassium voltage-gated channel modifier subfamily S member 3)
- TRPM3 (transient receptor potential cation channel subfamily M member 3)
- TMEM80 (transmembrane protein 80)
- ZNF132 (zinc finger protein 132)
- POU3F2 (POU class 3 homeobox 2)
- ETF1 (eukaryotic translation termination factor 1)
- CASP10 (caspase 10)
- CALY (calcyon neuron specific vesicular protein)
- PROS1 (protein S)
- GAR1 (GAR1 ribonucleoprotein)
- NPHP4 (nephrocystin 4)
- ADCY2 (adenylate cyclase 2)
- ANXA2P2 (annexin A2 pseudogene 2)
- MYL9 (myosin light chain 9)
- BNC2 (basonuclin zinc finger protein 2)
- KLK13 (kallikrein related peptidase 13)
- GALR2 (galanin receptor 2)
- PPFIBP2 (PPFIB scaffold protein 2)
- TEAD3 (TEA domain transcription factor 3)
- GABRA4 (gamma-aminobutyric acid type A receptor subunit alpha4)
- CRB1 (crumbs cell polarity complex component 1)
- RPAP1 (RNA polymerase II associated protein 1)
- IGFBP2 (insulin like growth factor binding protein 2)
- MELK (maternal embryonic leucine zipper kinase)
- PRKG1 (protein kinase cGMP-dependent 1)
- HEXB (hexosaminidase subunit beta)
- PPIA (peptidylprolyl isomerase A)
- KCND3 (potassium voltage-gated channel subfamily D member 3)
- EMX1 (empty spiracles homeobox 1)
- ZNF10 (zinc finger protein 10)
- TMEM97 (transmembrane protein 97)
- PSORS1C2 (psoriasis susceptibility 1 candidate 2)
- CLEC16A (C-type lectin domain containing 16A)
- CRY2 (cryptochrome circadian regulator 2)
- SYNRG (synergin gamma)
- AKAP13 (A-kinase anchoring protein 13)
- IQGAP1 (IQ motif containing GTPase activating protein 1)
- LSR (lipolysis stimulated lipoprotein receptor)
- DICER1 (dicer 1, ribonuclease III)
- ITGA2 (integrin subunit alpha 2)
- ZWINT (ZW10 interacting kinetochore protein)
- CD81 (CD81 molecule)
- MISP (mitotic spindle positioning)
- AMD1 (adenosylmethionine decarboxylase 1)
- ZWILCH (zwilch kinetochore protein)
- DEFB1 (defensin beta 1)
- KIAA0894
- SNHG20 (small nucleolar RNA host gene 20)
- CLPP (caseinolytic mitochondrial matrix peptidase proteolytic subunit)
- NOX4 (NADPH oxidase 4)
- QTGAL (queuosine-tRNA galactosyltransferase)
- CCPG1 (cell cycle progression 1)
- PDIA6 (protein disulfide isomerase family A member 6)
- ALDH3B1 (aldehyde dehydrogenase 3 family member B1)
- HS3ST1 (heparan sulfate-glucosamine 3-sulfotransferase 1)
- ITGB4 (integrin subunit beta 4)
- IDH3G (isocitrate dehydrogenase (NAD(+)) 3 non-catalytic subunit gamma)
- DUSP3 (dual specificity phosphatase 3)
- ATP9A (ATPase phospholipid transporting 9A)
- TMEM109 (transmembrane protein 109)
- ADH5 (alcohol dehydrogenase 5 (class III), chi polypeptide)
- EPB41L1 (erythrocyte membrane protein band 4.1 like 1)
- PGGHG (protein-glucosylgalactosylhydroxylysine glucosidase)
- ITGB5 (integrin subunit beta 5)
- ASAH1 (N-acylsphingosine amidohydrolase 1)
- KRT14 (keratin 14)
- EP300 (EP300 lysine acetyltransferase)
- MBNL2 (muscleblind like splicing regulator 2)
- BLK (BLK proto-oncogene, Src family tyrosine kinase)
- ATP2A3 (ATPase sarcoplasmic/endoplasmic reticulum Ca2+ transporting 3)
- ERGIC3 (ERGIC and golgi 3)
- IGHA1 (immunoglobulin heavy constant alpha 1)
- PRKCI (protein kinase C iota)
- ANGPT2 (angiopoietin 2)
- JMJD7 (jumonji domain containing 7)
- NFIB (nuclear factor I B)
- CDKN2D (cyclin dependent kinase inhibitor 2D)
- SERPINA6 (serpin family A member 6)
- PGM1 (phosphoglucomutase 1)
- CD93 (CD93 molecule)
- IGFBP1 (insulin like growth factor binding protein 1)
- GAPDH (glyceraldehyde-3-phosphate dehydrogenase)
- HLA-DQB1 (major histocompatibility complex, class II, DQ beta 1)
- ICE1 (interactor of little elongation complex ELL subunit 1)
- NOC2L (NOC2 like nucleolar associated transcriptional repressor)

Set: CPC015 A549 24H-podofilox-10.0
